# GSE129370 2 V 1 ETHANOL MOUSE

Organism: Mus musculus
Source: Enrichr library RummaGEO DrugPerturbations 2025
Set type: genes differentially expressed after treatment with a drug or compound
Resource: https://rummageo.com/

Up-regulated or higher (34):
- Zwint (ZW10 interactor)
- Irak1 (interleukin-1 receptor-associated kinase 1)
- Dynlt3 (dynein light chain Tctex-type 3)
- Zmynd8 (zinc finger, MYND-type containing 8)
- Pi4k2b (phosphatidylinositol 4-kinase type 2 beta)
- Poglut1 (protein O-glucosyltransferase 1)
- Slc17a5 (solute carrier family 17 (anion/sugar transporter), member 5)
- Slc35f6 (solute carrier family 35, member F6)
- Rbfa (ribosome binding factor A)
- Col4a5 (collagen, type IV, alpha 5)
- Rhpn1 (rhophilin, Rho GTPase binding protein 1)
- Med21 (mediator complex subunit 21)
- Hoxb1 (homeobox B1)
- Cstb (cystatin B)
- Cdipt (CDP-diacylglycerol--inositol 3-phosphatidyltransferase)
- Adgrv1 (adhesion G protein-coupled receptor V1)
- Shh (sonic hedgehog signaling molecule)
- Glra3 (glycine receptor, alpha 3 subunit)
- Saraf (store-operated calcium entry-associated regulatory factor)
- Zfp445 (zinc finger protein 445)
- Marveld3 (MARVEL (membrane-associating) domain containing 3)
- Hc (hemolytic complement)
- Neto2 (neuropilin (NRP) and tolloid (TLL)-like 2)
- Sat2 (spermidine/spermine N1-acetyl transferase 2)
- Aars2 (alanyl-tRNA synthetase 2, mitochondrial)
- Ccdc91 (coiled-coil domain containing 91)
- SERF1B
- Ubxn2b (UBX domain protein 2B)
- Grid1 (glutamate receptor, ionotropic, delta 1)
- Cox6b2 (cytochrome c oxidase subunit 6B2)
- Trpm6 (transient receptor potential cation channel, subfamily M, member 6)
- Trim32 (tripartite motif-containing 32)
- Pcp4 (Purkinje cell protein 4)
- Rpl23a (ribosomal protein L23A)

Down-regulated or lower (22):
Nwd1, Mon2, Srgap3, Foxp2, Srrm3, Piwil2, Fbf1, S100a14, Rho, Nrk, Tbl3, Ca8, Prr14, Arpp21, Appbp2, Cacng8, Ccdc30, Chst13, Vit, Tex51, Ndufaf7, Nfic

Study: GSE129370
